Organism: Mus musculus
Source: Enrichr library RummaGEO DrugPerturbations 2025
Set type: genes differentially expressed after treatment with a drug or compound
Resource: https://rummageo.com/

Up-regulated or higher (66):
Aldh6a1, Aldoa, Amdhd2, Anxa2, Arhgap29, Bnip3l, Btg3, Cacna2d1, Cavin1, Cd81, Chmp2a, Clec14a, Clybl, Copz2, Cox4i2, Coxfa4l2, Depp1, Emilin2, Eno3, Fam114a1, Fam162a, Fn1, Galk1, Gapdh, Gata6,
Gid4, Grhpr, Itgb1, Kiz, Klf6, Krt19, Ldha, Lonp1, Mgarp, Mix23, Mthfd1l, Mtnr1b, Ndnf, Noc2l, Pax2, Pfkl, Pfkp, Pgam1, Pgk1, Pgm1, Pigq, Pkm, Pnrc1, Prelid2, Prss35,
Pygl, Qdpr, Rcn3, Rpl4, Smyd2, Spidr, Swap70, Syce2, Tmem45a, Tnfaip2, Tnfsf9, Tpi1, Trappc6a, Trh, Ugdh, Usp25

Down-regulated or lower (96):
- Abcg4 (ATP binding cassette subfamily G member 4)
- Adamts16 (ADAM metallopeptidase with thrombospondin type 1 motif 16)
- Adamts7 (ADAM metallopeptidase with thrombospondin type 1 motif 7)
- Adnp (activity-dependent neuroprotective protein)
- Anapc2 (anaphase promoting complex subunit 2)
- APOBEC3H
- Arrdc4 (arrestin domain containing 4)
- Bcas1 (brain enriched myelin associated protein 1)
- Bdkrb1 (bradykinin receptor, beta 1)
- Cap2 (cyclase associated actin cytoskeleton regulatory protein 2)
- Cd180 (CD180 antigen)
- Cdh24 (cadherin-like 24)
- Cldn1 (claudin 1)
- Cntnap2 (contactin associated protein-like 2)
- Cobl (cordon-bleu WH2 repeat)
- Col15a1 (collagen, type XV, alpha 1)
- Dgkk (diacylglycerol kinase kappa)
- Dmd (dystrophin, muscular dystrophy)
- Dmrt3 (doublesex and mab-3 related transcription factor 3)
- Draxin (dorsal inhibitory axon guidance protein)
- Emx1 (empty spiracles homeobox 1)
- Emx2 (empty spiracles homeobox 2)
- Ferd3l (Fer3 like bHLH transcription factor)
- Foxa1 (forkhead box A1)
- Foxa2 (forkhead box A2)
- Foxc2 (forkhead box C2)
- Foxf2 (forkhead box F2)
- Foxj1 (forkhead box J1)
- Foxl1 (forkhead box L1)
- Frem1 (Fras1 related extracellular matrix protein 1)
- Galnt15 (polypeptide N-acetylgalactosaminyltransferase 15)
- Gcnt2 (glucosaminyl (N-acetyl) transferase 2)
- Gdf1 (growth differentiation factor 1)
- Gli1 (GLI-Kruppel family member GLI1)
- Gpr37 (G protein-coupled receptor 37)
- Hs3st1 (heparan sulfate (glucosamine) 3-O-sulfotransferase 1)
- Hsd11b2 (hydroxysteroid 11-beta dehydrogenase 2)
- Ift88 (intraflagellar transport 88)
- Il1rl2 (interleukin 1 receptor-like 2)
- Kcns2 (K+ voltage-gated channel, subfamily S, 2)
- Klhdc8b (kelch domain containing 8B)
- Lhx2 (LIM homeobox protein 2)
- Lmx1a (LIM homeobox transcription factor 1 alpha)
- Mcur1 (mitochondrial calcium uniporter regulator 1)
- Metrnl (meteorin, glial cell differentiation regulator-like)
- Myo16 (myosin XVI)
- Myocd (myocardin)
- Nkx2-1 (NK2 homeobox 1)
- Nkx2-2 (NK2 homeobox 2)
- Nkx2-4 (NK2 homeobox 4)
- Nkx2-9 (NK2 homeobox 9)
- Nkx6-1 (NK6 homeobox 1)
- Ntn3 (netrin 3)
- Ntng1 (netrin G1)
- Pcdh19 (protocadherin 19)
- Phox2b (paired-like homeobox 2b)
- Pianp (PILR alpha associated neural protein)
- Pik3c2g (phosphatidylinositol-4-phosphate 3-kinase catalytic subunit type 2 gamma)
- Ppp1r10 (protein phosphatase 1, regulatory subunit 10)
- Prr36 (proline rich 36)
- Ptch1 (patched 1)
- Ptch2 (patched 2)
- Pxylp1 (2-phosphoxylose phosphatase 1)
- Rbp3 (retinol binding protein 3, interstitial)
- Rspo2 (R-spondin 2)
- Runx1 (runt related transcription factor 1)
- Samd5 (sterile alpha motif domain containing 5)
- Sec31b (SEC31 homolog B, COPII coat complex component)
- Selenop (selenoprotein P)
- Sema6a (sema domain, transmembrane domain (TM), and cytoplasmic domain, (semaphorin) 6A)
- Shh (sonic hedgehog signaling molecule)
- Sim2 (single-minded family bHLH transcription factor 2)
- Slc16a13 (solute carrier family 16 (monocarboxylic acid transporters), member 13)
- Slit2 (slit guidance ligand 2)
- Slit3 (slit guidance ligand 3)
- Sorbs3 (sorbin and SH3 domain containing 3)
- Tacr1 (tachykinin receptor 1)
- Tekt4 (tektin 4)
- Tex15 (testis expressed gene 15 meiosis and synapsis associated)
- Tgfb2 (transforming growth factor, beta 2)
- Thbs4 (thrombospondin 4)
- Tnfaip8l3 (tumor necrosis factor, alpha-induced protein 8-like 3)
- TP53TG5
- Trp53i11 (transformation related protein 53 inducible protein 11)
- Trp53inp2 (transformation related protein 53 inducible nuclear protein 2)
- Ttbk2 (tau tubulin kinase 2)
- Tubb4a (tubulin, beta 4A class IVA)
- Txnip (thioredoxin interacting protein)
- Tyro3 (TYRO3 protein tyrosine kinase 3)
- Vash1 (vasohibin 1)
- Wnt7b (WNT family member 7B)
- Wnt8b (WNT family member 8B)
- Zcchc12 (zinc finger, CCHC domain containing 12)
- Zcchc18 (zinc finger, CCHC domain containing 18)
- Zfp474 (zinc finger protein 474)
- Zp3 (zona pellucida glycoprotein 3)

Gene list: GSE137177 2 V 4 FOLIC ACID MOUSE
Study: GSE137177
